Gene set: LJP005 BT20 3H-CP-724714-0.12
Species: Homo sapiens
Database: Enrichr library LINCS L1000 Chem Pert
Set type: genes differentially expressed after treatment with a drug or compound
Resource: https://clue.io/

Up-regulated or higher (35):
- CHI3L1 (chitinase 3 like 1)
- CAST (calpastatin)
- RPL38 (ribosomal protein L38)
- CMAHP (cytidine monophospho-N-acetylneuraminic acid hydroxylase, pseudogene)
- MCL1 (MCL1 apoptosis regulator, BCL2 family member)
- RGS2 (regulator of G protein signaling 2)
- GALNT6 (polypeptide N-acetylgalactosaminyltransferase 6)
- UGCG (UDP-glucose ceramide glucosyltransferase)
- TIMM22 (translocase of inner mitochondrial membrane 22)
- SLC6A14 (solute carrier family 6 member 14)
- SCARA3 (scavenger receptor class A member 3)
- ENPP2 (ectonucleotide pyrophosphatase/phosphodiesterase 2)
- C2CD2L (C2CD2 like)
- MBP (myelin basic protein)
- CP (ceruloplasmin)
- CHMP4A (charged multivesicular body protein 4A)
- ETV1 (ETS variant transcription factor 1)
- PLAC8 (placenta associated 8)
- MCOLN1 (mucolipin TRP cation channel 1)
- ANK3 (ankyrin 3)
- SLIT2 (slit guidance ligand 2)
- PGGHG (protein-glucosylgalactosylhydroxylysine glucosidase)
- CLU (clusterin)
- PLEKHA5 (pleckstrin homology domain containing A5)
- GPX3 (glutathione peroxidase 3)
- DNAJA3 (DnaJ heat shock protein family (Hsp40) member A3)
- SYT11 (synaptotagmin 11)
- ALDH1A1 (aldehyde dehydrogenase 1 family member A1)
- SELENOP (selenoprotein P)
- RHOB (ras homolog family member B)
- H2BC8 (H2B clustered histone 8)
- CHRDL1 (chordin like 1)
- MAGED2 (MAGE family member D2)
- TUSC3 (tumor suppressor candidate 3)
- CRIP1 (cysteine rich protein 1)

Down-regulated or lower (25):
CCNB2, TMEM47, CLEC2B, PRAME, RGS10, GDF15, PSAT1, HMGCS2, HMG20B, BID, HOXB7, MFSD12, SPARC, COQ8A, ANXA11, CAV1, IGFBP7, CA2, HOXB6, RHOBTB3, EIF5, EIF5A, PLAGL1, SLC25A14, MKNK2
